Organism: Mus musculus
Source: Enrichr library HDSigDB Mouse 2021
Set type: gene signatures collected for Huntington's disease research
Resource: https://www.hdinhd.org/

Genes (126):
Nnt Cyp4x1 Faah Grhl1 Cadm1 Adcyap1 Ak4 Rap2a Polr2a Fat4 Pcdh8 Syt17 Pcdh20 Homer2 Sox11 Camk2d Gpr161 Slit2 Ccnd1 Cntn1 Pcsk1 Ogfod1 Cdk14 Adnp Cbx4
Pcdh15 Onecut2 Col23a1 Zdbf2 Smoc1 Cadps2 Ndst3 Cep170 Mpdz Hspa13 Lypd1 C2cd4c Gprin1 Kcng1 Ildr2 Stum Ncoa7 Ncam2 Fxyd6 Dyrk2 Acvr2a Tafa1 Lcorl Sfmbt2 Kctd4
Chl1 Nr2f1 Col25a1 Adcy8 Hpcal1 Vgll3 Nectin1 Parm1 Angpt1 Timp2 Lrrn1 Pbrm1 Ccdc85a Npy2r Oxtr Plxnc1 C1ql3 Vstm2a Slc44a5 B4galt6 Tra2a Epb41l4b Plagl1 N4bp2 Itga4
Atp2b4 Cd200 Arid5b Sidt1 Fgd4 Nfib Marcksl1 Exd2 Sstr1 Kcnc4 Brinp3 Gabrg1 Pcdhga2 Ccn3 Nr2f2 Tmc3 Tox3 Cpne7 Aloxe3 Cd36 Esr1 Jun Trpc7 Dcn Etv1
Trhr Nptxr Gpd2 Lsamp Ptpro Apaf1 Dner Pcdha3 Nfya Ccdc71l Gabra2 Fstl5 Ptpn14 Tmem215 Miat Neurod1 Tmtc4 Zfp57 Tmem200a Sertm1 Glra3 Nr3c2 Unc5d Bhlhe22 Pgap1
Gnai1

Gene list: Genes Up-Regulated In HdhQ150 Vs WT Mice GSE139847
Study: GSE139847
